Gene list: CPC020 VCAP 6H-ofloxacin-10.0
Species: Homo sapiens
Database: Enrichr library LINCS L1000 Chem Pert
Set type: genes differentially expressed after treatment with a drug or compound
Resource: https://clue.io/

Up-regulated or higher (15):
CCL18, DR1, GCAT, BAHD1, SPAG4, ADD3, CHI3L1, ALDH6A1, CHRNA3, CLN3, BRD4, CSNK1G1, ARRB2, SGF29, DSCR4

Down-regulated or lower (11):
- GABPB1 (GA binding protein transcription factor subunit beta 1)
- HMOX1 (heme oxygenase 1)
- HOXD11 (homeobox D11)
- ITPR2 (inositol 1,4,5-trisphosphate receptor type 2)
- KCNF1 (potassium voltage-gated channel modifier subfamily F member 1)
- PKLR (pyruvate kinase L/R)
- PRPF18 (pre-mRNA processing factor 18)
- PTPN21 (protein tyrosine phosphatase non-receptor type 21)
- RB1 (RB transcriptional corepressor 1)
- RREB1 (ras responsive element binding protein 1)
- ZFAND5 (zinc finger AN1-type containing 5)
